# CC-401

Organism: Homo sapiens
Source: Harmonizome dataset DeepCoverMOA Drug Mechanisms of Action
Set type: drug perturbation
Association: gene-small molecule associations by differential expression of gene following small molecule perturbation
Measurement: protein expression by mass spectrometry

High expression (100):
- CLK1 (CDC like kinase 1)
- FBXO41 (F-box protein 41)
- CLK4 (CDC like kinase 4)
- CDKN1B (cyclin dependent kinase inhibitor 1B)
- CCND1 (cyclin D1)
- MAN2C1 (mannosidase alpha class 2C member 1)
- DHRS2 (dehydrogenase/reductase 2)
- CCND3 (cyclin D3)
- CD63 (CD63 molecule)
- TSPAN3 (tetraspanin 3)
- DDB2 (damage specific DNA binding protein 2)
- PIP (prolactin induced protein)
- FAM199X (family with sequence similarity 199, X-linked)
- SMC1B (structural maintenance of chromosomes 1B)
- CDKN1A (cyclin dependent kinase inhibitor 1A)
- IFIT1 (interferon induced protein with tetratricopeptide repeats 1)
- ARID5B (AT-rich interaction domain 5B)
- ANKRD10 (ankyrin repeat domain 10)
- EPN3 (epsin 3)
- PLEKHH2 (pleckstrin homology, MyTH4 and FERM domain containing H2)
- PDCD4 (programmed cell death 4)
- CLK3 (CDC like kinase 3)
- ERBB3 (erb-b2 receptor tyrosine kinase 3)
- TGFB1I1 (transforming growth factor beta 1 induced transcript 1)
- NCOA4 (nuclear receptor coactivator 4)
- PLIN2 (perilipin 2)
- TTC38 (tetratricopeptide repeat domain 38)
- CTSV (cathepsin V)
- CSNK1D (casein kinase 1 delta)
- TRIM2 (tripartite motif containing 2)
- JPT1 (Jupiter microtubule associated homolog 1)
- RETREG2 (reticulophagy regulator family member 2)
- TACSTD2 (tumor associated calcium signal transducer 2)
- FTH1 (ferritin heavy chain 1)
- H1-10 (H1.10 linker histone)
- MIB2 (MIB E3 ubiquitin protein ligase 2)
- ORC1 (origin recognition complex subunit 1)
- CSNK1E (casein kinase 1 epsilon)
- NUDT1 (nudix hydrolase 1)
- PHLDA3 (pleckstrin homology like domain family A member 3)
- TMT1A (thiol methyltransferase 1A)
- TP53I3 (tumor protein p53 inducible protein 3)
- MYH4 (myosin heavy chain 4)
- LPIN1 (lipin 1)
- INAVA (innate immunity activator)
- TP53 (tumor protein p53)
- CYP1A1 (cytochrome P450 family 1 subfamily A member 1)
- APOB (apolipoprotein B)
- ELF3 (E74 like ETS transcription factor 3)
- TP73 (tumor protein p73)
- SULF2 (sulfatase 2)
- CIT (citron rho-interacting serine/threonine kinase)
- ZNF385A (zinc finger protein 385A)
- PTPRD (protein tyrosine phosphatase receptor type D)
- IDI1 (isopentenyl-diphosphate delta isomerase 1)
- FDXR (ferredoxin reductase)
- CLK2 (CDC like kinase 2)
- IFIT3 (interferon induced protein with tetratricopeptide repeats 3)
- AXIN2 (axin 2)
- HFE (homeostatic iron regulator)
- EHD2 (EH domain containing 2)
- MEX3C (mex-3 RNA binding family member C)
- LAMB2 (laminin subunit beta 2)
- TCF19 (transcription factor 19)
- PDLIM3 (PDZ and LIM domain 3)
- ZDHHC23 (zDHHC palmitoyltransferase 23)
- MAN1A1 (mannosidase alpha class 1A member 1)
- GRHL1 (grainyhead like transcription factor 1)
- SLC29A2 (solute carrier family 29 member 2)
- FGFBP1 (fibroblast growth factor binding protein 1)
- SLC49A4 (solute carrier family 49 member 4)
- CRAT (carnitine O-acetyltransferase)
- CDK4 (cyclin dependent kinase 4)
- DYNLT2B (dynein light chain Tctex-type 2B)
- PPL (periplakin)
- IGFBP2 (insulin like growth factor binding protein 2)
- MKNK2 (MAPK interacting serine/threonine kinase 2)
- TPP1 (tripeptidyl peptidase 1)
- FBXL8 (F-box and leucine rich repeat protein 8)
- NAA80 (N-alpha-acetyltransferase 80, NatH catalytic subunit)
- MTHFR (methylenetetrahydrofolate reductase)
- SLC35A5 (solute carrier family 35 member A5)
- SENP7 (SUMO specific peptidase 7)
- MVK (mevalonate kinase)
- TMEM175 (transmembrane protein 175)
- H1-2 (H1.2 linker histone, cluster member)
- PTPRF (protein tyrosine phosphatase receptor type F)
- GALNT5 (polypeptide N-acetylgalactosaminyltransferase 5)
- GRTP1 (growth hormone regulated TBC protein 1)
- RFX5 (regulatory factor X5)
- NGFR (nerve growth factor receptor)
- APOBEC3F (apolipoprotein B mRNA editing enzyme catalytic subunit 3F)
- MDM2 (MDM2 proto-oncogene)
- SUN2 (Sad1 and UNC84 domain containing 2)
- MSL3B (MSL complex subunit 3B)
- RTN4R (reticulon 4 receptor)
- FAM114A1 (family with sequence similarity 114 member A1)
- DHRS1 (dehydrogenase/reductase 1)
- FTL (ferritin light chain)
- DAG1 (dystroglycan 1)

Low expression (100):
ALPK3 NALCN JUN SERPINE1 SEPTIN4 F3 CPA4 MLPH TRIM9 HAS3 IVNS1ABP FOSL1 PDE9A SLC7A1 SLCO4A1 SLC20A1 AKAP12 GLCCI1 PLD6 ERRFI1 WNT16 TRIB1 TGFB1 TNS4 PLAUR
SLC7A2 STC2 PHLDA2 BCAR3 TNFRSF6B ZFP36L1 KPTN PDP2 SPRY4 FAM117B ARAP2 SEMA7A FOSL2 TNFRSF12A GK5 NRP1 CKM CYP24A1 CORO2B HS3ST1 CAV2 EPHA4 THSD4 ACTBL2 CASZ1
KLK6 SLC38A2 DUSP5 ETS2 STARD4 RHOBTB3 EREG ZBED8L MICAL2 REEP3 MAP3K5 KPNA5 ASAP3 OBSL1 MINDY4 KCNN4 STMN3 COX16 IFRD1 ADAM19 ZFAND2A NR1D1 ABCA7 GLRX TMEM200A
MYO10 CABLES1 SOX13 WSB2 SH3RF2 FAM53B NUS1 SET KLK7 ESYT2 LRP5 PRICKLE3 NAV2 ZRANB1 SYTL3 SATB2 NUDT4 NTSR1 OSGIN2 KLHL21 DNLZ NR2F2 DKK1 COQ10B EFNB2

Link: https://pubchem.ncbi.nlm.nih.gov/compound/10430360
